# CPC008 HEPG2 6H-ncgc00184834-01-10.0

Organism: Homo sapiens
Source: Enrichr library LINCS L1000 Chem Pert
Set type: genes differentially expressed after treatment with a drug or compound
Resource: https://clue.io/

Up-regulated or higher (109):
- CCT8 (chaperonin containing TCP1 subunit 8)
- EN1 (engrailed homeobox 1)
- HDAC6 (histone deacetylase 6)
- PAGR1 (PAXIP1 associated glutamate rich protein 1)
- SEC23A (SEC23 homolog A, COPII component)
- RAB3GAP2 (RAB3 GTPase activating non-catalytic protein subunit 2)
- PCM1 (pericentriolar material 1)
- PRDM4 (PR/SET domain 4)
- DBP (D-box binding PAR bZIP transcription factor)
- SKIC2 (SKI2 subunit of superkiller complex)
- GNL3L (G protein nucleolar 3 like)
- ASMT (acetylserotonin O-methyltransferase)
- NR4A2 (nuclear receptor subfamily 4 group A member 2)
- BCL6 (BCL6 transcription repressor)
- CEACAM4 (CEA cell adhesion molecule 4)
- NKAPD1 (NKAP domain containing 1)
- TBC1D31 (TBC1 domain family member 31)
- ARHGAP35 (Rho GTPase activating protein 35)
- C2orf68 (chromosome 2 open reading frame 68)
- UTP25 (UTP25 small subunit processome component)
- ATN1 (atrophin 1)
- GYG2 (glycogenin 2)
- PTMA (prothymosin alpha)
- CASP10 (caspase 10)
- ZSCAN18 (zinc finger and SCAN domain containing 18)
- ADAM19 (ADAM metallopeptidase domain 19)
- TBC1D9B (TBC1 domain family member 9B)
- IGSF3 (immunoglobulin superfamily member 3)
- ANKRD34C (ankyrin repeat domain 34C)
- GABRP (gamma-aminobutyric acid type A receptor subunit pi)
- ZFP36 (ZFP36 zinc finger CCCH-type)
- ASGR1 (asialoglycoprotein receptor 1)
- IL15 (interleukin 15)
- ETV2 (ETS variant transcription factor 2)
- ZSCAN2 (zinc finger and SCAN domain containing 2)
- BTBD7 (BTB domain containing 7)
- ITPR1 (inositol 1,4,5-trisphosphate receptor type 1)
- KDELR2 (KDEL endoplasmic reticulum protein retention receptor 2)
- ALB (albumin)
- ZNF862 (zinc finger protein 862)
- CLTB (clathrin light chain B)
- ANXA2P1 (annexin A2 pseudogene 1)
- KRT4 (keratin 4)
- KIF18B (kinesin family member 18B)
- FBXO24 (F-box protein 24)
- FOXC2 (forkhead box C2)
- APAF1 (apoptotic peptidase activating factor 1)
- ARHGAP19 (Rho GTPase activating protein 19)
- CPOX (coproporphyrinogen oxidase)
- KIAA0319L (KIAA0319 like)
- HIC2 (HIC ZBTB transcriptional repressor 2)
- CD80 (CD80 molecule)
- MEAK7 (MTOR associated protein MEAK7)
- DNAH3 (dynein axonemal heavy chain 3)
- CROCCP3 (CROCC pseudogene 3)
- CA4 (carbonic anhydrase 4)
- MAPKAP1 (MAPK associated protein 1)
- H2BC8 (H2B clustered histone 8)
- COX7A2 (cytochrome c oxidase subunit 7A2)
- COL2A1 (collagen type II alpha 1 chain)
- CEP135 (centrosomal protein 135)
- MAT2A (methionine adenosyltransferase 2A)
- PHGDH (phosphoglycerate dehydrogenase)
- CA9 (carbonic anhydrase 9)
- ARHGAP33 (Rho GTPase activating protein 33)
- ELP4 (elongator acetyltransferase complex subunit 4)
- CCDC7 (coiled-coil domain containing 7)
- URI1 (URI1 prefoldin like chaperone)
- ATP6V1F (ATPase H+ transporting V1 subunit F)
- TM9SF1 (transmembrane 9 superfamily member 1)
- FZD8 (frizzled class receptor 8)
- GAR1 (GAR1 ribonucleoprotein)
- BNIP3L (BCL2 interacting protein 3 like)
- FN1 (fibronectin 1)
- DCAF11 (DDB1 and CUL4 associated factor 11)
- IL16 (interleukin 16)
- ATP6V0A1 (ATPase H+ transporting V0 subunit a1)
- BAIAP2 (BAR/IMD domain containing adaptor protein 2)
- TUBB6 (tubulin beta 6 class V)
- FRS2 (fibroblast growth factor receptor substrate 2)
- FKBP1A (FKBP prolyl isomerase 1A)
- ARFGAP1 (ARF GTPase activating protein 1)
- FERMT2 (FERM domain containing kindlin 2)
- APOE (apolipoprotein E)
- KAZALD1 (Kazal type serine peptidase inhibitor domain 1)
- ETHE1 (ETHE1 persulfide dioxygenase)
- EGLN1 (egl-9 family hypoxia inducible factor 1)
- CDC45 (cell division cycle 45)
- ATP2B3 (ATPase plasma membrane Ca2+ transporting 3)
- CLCN4 (Cl-/H+ antiporter 4)
- ZNF821 (zinc finger protein 821)
- ALDH6A1 (aldehyde dehydrogenase 6 family member A1)
- HESX1 (HESX homeobox 1)
- KCNJ12 (potassium inwardly rectifying channel subfamily J member 12)
- ADRA1A (adrenoceptor alpha 1A)
- APRT (adenine phosphoribosyltransferase)
- CLASP2 (cytoplasmic linker associated protein 2)
- TMEM97 (transmembrane protein 97)
- DDIT4 (DNA damage inducible transcript 4)
- SLC27A3 (solute carrier family 27 member 3)
- ITFG1 (integrin alpha FG-GAP repeat containing 1)
- DAP (death associated protein)
- TBC1D1 (TBC1 domain family member 1)
- ANXA2P2 (annexin A2 pseudogene 2)
- FAM114A2 (family with sequence similarity 114 member A2)
- GPR22 (G protein-coupled receptor 22)
- C2CD2L (C2CD2 like)
- ARHGAP22 (Rho GTPase activating protein 22)
- ENDOU (endonuclease, poly(U) specific)

Down-regulated or lower (80):
- ALDH18A1 (aldehyde dehydrogenase 18 family member A1)
- ANKHD1 (ankyrin repeat and KH domain containing 1)
- ANKRD12 (ankyrin repeat domain 12)
- APEH (acylaminoacyl-peptide hydrolase)
- APOOL (apolipoprotein O like)
- ARIH2 (ariadne RBR E3 ubiquitin protein ligase 2)
- ATP6V0E2 (ATPase H+ transporting V0 subunit e2)
- ATXN10 (ataxin 10)
- AURKA (aurora kinase A)
- BBS10 (Bardet-Biedl syndrome 10)
- BUB1 (BUB1 mitotic checkpoint serine/threonine kinase)
- C2 (complement C2)
- CAPN10 (calpain 10)
- CASKIN2 (CASK interacting protein 2)
- CCDC25 (coiled-coil domain containing 25)
- CD81 (CD81 molecule)
- CDC40 (cell division cycle 40)
- CLN3 (CLN3 lysosomal/endosomal transmembrane protein, battenin)
- CLTA (clathrin light chain A)
- COPE (coat protein complex I subunit epsilon)
- COPZ2 (coat protein complex I subunit zeta 2)
- CPNE6 (copine 6)
- CUL9 (cullin 9)
- CXCR5 (C-X-C motif chemokine receptor 5)
- CYB561 (cytochrome b561)
- CYP1A1 (cytochrome P450 family 1 subfamily A member 1)
- DPF2 (double PHD fingers 2)
- DUSP3 (dual specificity phosphatase 3)
- EDA2R (ectodysplasin A2 receptor)
- ELF5 (E74 like ETS transcription factor 5)
- EP300 (EP300 lysine acetyltransferase)
- FGF5 (fibroblast growth factor 5)
- FOLR2 (folate receptor beta)
- GLO1 (glyoxalase I)
- GLYAT (glycine-N-acyltransferase)
- GNPDA1 (glucosamine-6-phosphate deaminase 1)
- GRAMD1C (GRAM domain containing 1C)
- HAVCR1 (hepatitis A virus cellular receptor 1)
- HERC6 (HECT and RLD domain containing E3 ubiquitin protein ligase family member 6)
- ICAM3 (intercellular adhesion molecule 3)
- IGF2R (insulin like growth factor 2 receptor)
- IL6ST (interleukin 6 cytokine family signal transducer)
- INPP1 (inositol polyphosphate-1-phosphatase)
- JUN (Jun proto-oncogene, AP-1 transcription factor subunit)
- KCTD12 (potassium channel tetramerization domain containing 12)
- KIAA0753 (KIAA0753)
- KIF14 (kinesin family member 14)
- KRTAP9-9 (keratin associated protein 9-9)
- KSR1 (kinase suppressor of ras 1)
- LINC00574 (long independently transcribed non-coding RNA 574)
- NALF2 (NALCN channel auxiliary factor 2)
- NHLRC2 (NHL repeat containing 2)
- NPEPL1 (aminopeptidase like 1)
- NUSAP1 (nucleolar and spindle associated protein 1)
- OR10J1 (olfactory receptor family 10 subfamily J member 1)
- PGRMC1 (progesterone receptor membrane component 1)
- PKLR (pyruvate kinase L/R)
- PLA2G15 (phospholipase A2 group XV)
- PLXNA1 (plexin A1)
- PPP1R14B (protein phosphatase 1 regulatory inhibitor subunit 14B)
- PRDX6 (peroxiredoxin 6)
- PTPN12 (protein tyrosine phosphatase non-receptor type 12)
- REEP4 (receptor accessory protein 4)
- RFPL2 (ret finger protein like 2)
- RFX5 (regulatory factor X5)
- RGS5 (regulator of G protein signaling 5)
- RNPS1 (RNA binding protein with serine rich domain 1)
- RPA1 (replication protein A1)
- RPL18 (ribosomal protein L18)
- RREB1 (ras responsive element binding protein 1)
- SCAND1 (SCAN domain containing 1)
- SLC5A6 (solute carrier family 5 member 6)
- SMNDC1 (survival motor neuron domain containing 1)
- SMYD3 (SET and MYND domain containing 3)
- SOX11 (SRY-box transcription factor 11)
- STAT5B (signal transducer and activator of transcription 5B)
- STUB1 (STIP1 homology and U-box containing protein 1)
- TCERG1 (transcription elongation regulator 1)
- URI1 (URI1 prefoldin like chaperone)
- ZNF586 (zinc finger protein 586)
